Organism: Homo sapiens
Source: Enrichr library LINCS L1000 Chem Pert
Set type: genes differentially expressed after treatment with a drug or compound
Resource: https://clue.io/

Up-regulated or higher (117):
- AAK1 (AP2 associated kinase 1)
- ABCD3 (ATP binding cassette subfamily D member 3)
- ABI2 (abl interactor 2)
- ACOX3 (acyl-CoA oxidase 3, pristanoyl)
- ADH5 (alcohol dehydrogenase 5 (class III), chi polypeptide)
- AKR1C1 (aldo-keto reductase family 1 member C1)
- ALDH18A1 (aldehyde dehydrogenase 18 family member A1)
- ALOX5AP (arachidonate 5-lipoxygenase activating protein)
- ALPG (alkaline phosphatase, germ cell)
- ANAPC5 (anaphase promoting complex subunit 5)
- APOE (apolipoprotein E)
- ARHGAP12 (Rho GTPase activating protein 12)
- ARID5B (AT-rich interaction domain 5B)
- ASRGL1 (asparaginase and isoaspartyl peptidase 1)
- ATP6V0A1 (ATPase H+ transporting V0 subunit a1)
- ATP9A (ATPase phospholipid transporting 9A)
- BIRC2 (baculoviral IAP repeat containing 2)
- BTBD2 (BTB domain containing 2)
- BTF3P11 (basic transcription factor 3 pseudogene 11)
- BUB1 (BUB1 mitotic checkpoint serine/threonine kinase)
- C1QB (complement C1q B chain)
- C2CD5 (C2 calcium dependent domain containing 5)
- CA12 (carbonic anhydrase 12)
- CAV2 (caveolin 2)
- CBLL1 (Cbl proto-oncogene like 1)
- CCND2 (cyclin D2)
- CCZ1 (CCZ1 vacuolar protein trafficking and biogenesis associated)
- CDC14A (cell division cycle 14A)
- CDC20 (cell division cycle 20)
- CDH3 (cadherin 3)
- CDK2 (cyclin dependent kinase 2)
- CDK6 (cyclin dependent kinase 6)
- CENPQ (centromere protein Q)
- CGREF1 (cell growth regulator with EF-hand domain 1)
- CHRDL1 (chordin like 1)
- CIZ1 (CDKN1A interacting zinc finger protein 1)
- CLPX (caseinolytic mitochondrial matrix peptidase chaperone subunit X)
- CLTA (clathrin light chain A)
- COPZ2 (coat protein complex I subunit zeta 2)
- COTL1 (coactosin like F-actin binding protein 1)
- CRISP3 (cysteine rich secretory protein 3)
- CYBB (cytochrome b-245 beta chain)
- DAPK1 (death associated protein kinase 1)
- DENR (density regulated re-initiation and release factor)
- DKFZP434A062 (uncharacterized LOC26102)
- DLGAP4 (DLG associated protein 4)
- DNAJC6 (DnaJ heat shock protein family (Hsp40) member C6)
- DNM1L (dynamin 1L)
- DNMT1 (DNA methyltransferase 1)
- DNTTIP2 (deoxynucleotidyltransferase terminal interacting protein 2)
- EI24 (EI24 autophagy associated transmembrane protein)
- EIF4B (eukaryotic translation initiation factor 4B)
- ELOC (elongin C)
- EP400 (E1A binding protein p400)
- EPHX2 (epoxide hydrolase 2)
- EPS8 (EGFR pathway substrate 8, signaling adaptor)
- EPS8L1 (EPS8 signaling adaptor L1)
- ETV2 (ETS variant transcription factor 2)
- FOXI1 (forkhead box I1)
- FOXN3 (forkhead box N3)
- GAL3ST1 (galactose-3-O-sulfotransferase 1)
- GHR (growth hormone receptor)
- GMNN (geminin DNA replication inhibitor)
- GNB5 (G protein subunit beta 5)
- GPER1 (G protein-coupled estrogen receptor 1)
- GRWD1 (glutamate rich WD repeat containing 1)
- H3C3 (H3 clustered histone 3)
- HIGD1B (HIG1 hypoxia inducible domain family member 1B)
- HOMER2 (homer scaffold protein 2)
- HS2ST1 (heparan sulfate 2-O-sulfotransferase 1)
- HTR5A (5-hydroxytryptamine receptor 5A)
- ICAM2 (intercellular adhesion molecule 2)
- IDUA (alpha-L-iduronidase)
- IFT122 (intraflagellar transport 122)
- IGF2BP2 (insulin like growth factor 2 mRNA binding protein 2)
- IPO9 (importin 9)
- ITGA4 (integrin subunit alpha 4)
- JUN (Jun proto-oncogene, AP-1 transcription factor subunit)
- KDM4B (lysine demethylase 4B)
- KDM6A (lysine demethylase 6A)
- KIF18B (kinesin family member 18B)
- KLHL20 (kelch like family member 20)
- KRAS (KRas proto-oncogene, GTPase)
- LINC03124 (long independently transcribed non-coding RNA 3124)
- MAPKBP1 (mitogen-activated protein kinase binding protein 1)
- MLEC (malectin)
- MOCS2 (molybdenum cofactor synthesis 2)
- MSH6 (mutS homolog 6)
- MSX1 (msh homeobox 1)
- NARS1 (asparaginyl-tRNA synthetase 1)
- NAXD (NAD(P)HX dehydratase)
- NOTCH1 (notch receptor 1)
- NPBWR2 (neuropeptides B and W receptor 2)
- NPRL3 (NPR3 like, GATOR1 complex subunit)
- NR4A3 (nuclear receptor subfamily 4 group A member 3)
- OGT (O-linked N-acetylglucosamine (GlcNAc) transferase)
- PKP3 (plakophilin 3)
- PMP22 (peripheral myelin protein 22)
- POU4F3 (POU class 4 homeobox 3)
- PPP1R7 (protein phosphatase 1 regulatory subunit 7)
- PTGDR (prostaglandin D2 receptor)
- RECK (reversion inducing cysteine rich protein with kazal motifs)
- RSU1 (Ras suppressor protein 1)
- SMC1A (structural maintenance of chromosomes 1A)
- SMYD3 (SET and MYND domain containing 3)
- SNCA (synuclein alpha)
- SORBS3 (sorbin and SH3 domain containing 3)
- STX1A (syntaxin 1A)
- TCP11L1 (t-complex 11 like 1)
- TJAP1 (tight junction associated protein 1)
- TRIM13 (tripartite motif containing 13)
- VPS26C (VPS26 endosomal protein sorting factor C)
- WASHC3 (WASH complex subunit 3)
- XK (X-linked Kx blood group antigen, Kell and VPS13A binding protein)
- ZNF492 (zinc finger protein 492)
- ZWINT (ZW10 interacting kinetochore protein)
- ZXDB (zinc finger X-linked duplicated B)

Down-regulated or lower (102):
CCNF, INHBE, TNFRSF4, CDK10, HADHB, FNBP1, NCK2, RFX1, BRAP, PPIL2, ATP2A3, PLXDC1, GABRA4, ECM1, TNIP1, CORIN, HOOK1, NPY4R, POP5, ARPC2, CAT, ABHD2, AGPAT4, XBP1, CDV3,
PLXNA1, CENPS, ARHGAP25, CEP57, GRIA3, PLS3, DPY19L2P2, IARS2, SERPINB3, ABCA5, PMEPA1, ADRB3, ITSN1, QTGAL, ASIC2, FOXO1, COBLL1, FLNB, SIKE1, CLSTN1, OPLAH, ETF1, SLC30A10, KNOP1, SLC22A1,
TSPOAP1, AKAP9, SPEN, HGFAC, HLA-DRA, PBX1, SLC38A7, PLXNB1, NRP1, PODXL, SLC38A6, DEPDC1, GYG2, SERPINA6, ECEL1, ATP2C1, LPGAT1, BSPRY, AP1M2, CPNE6, G3BP1, CIAPIN1, TIMM9, SMNDC1, CEP135,
ACRV1, PSMA7, ESRRA, CDK5RAP3, NOL7, AJAP1, CASP1, SSTR3, STAMBP, POLR3F, DNPH1, BTC, ARHGAP28, NREP, DPP6, CHAT, PPP2R5D, ABCA6, MBD2, FRS3, EPB41L1, GART, RFPL2, ADAM3A, SPPL2B,
HCG4B, SESN1

Gene list: CPC006 SKM1 6H-perhexiline maleate-10.0
